Organism: Homo sapiens
Source: Harmonizome dataset Tahoe Therapeutics Tahoe 100M Perturbation Atlas
Set type: drug perturbation
Association: gene-drug perturbation associations by differential expression of gene following drug perturbation
Measurement: gene expression by RNA-seq

Increased expression (100):
HSP90AA1, HSP90AB1, GAPDH, UBC, KCNMA1, SQSTM1, GBE1, HDAC9, POTEF, HSPB1, LDHA, DNAJB1, MBNL2, ZFP36L1, FNDC3B, PKM, HSPH1, CENPF, PABPC1, FTL, HSPA1B, ANKRD1, BNIP3L, HSPD1, FOSL1,
P4HB, SON, HNRNPA2B1, EEF2, CDH2, PLOD2, NAV2, RHOBTB3, TPM3, PRELID2, PHLDA1, TIMP2, INTS6, PTPN14, TUSC3, FLNA, SMG1, NEK7, CRIM1, SEMA3C, RAB7A, ENO1, RND3, IL1RAPL1, GPC6,
ADAM9, MDM2, CTNNA1, SPTAN1, TXNRD1, ASTN2, YWHAG, MAP1LC3B, ARIH1, RPL12, TRIO, CDK6, DTNA, VCL, SLC4A7, HIVEP2, GOLGB1, SPDYA, ZSWIM6, ITGB1, ARFGEF3, SCARB2, CALR, DNAJA1, EGR1,
SET, FXR1, PALM2AKAP2, UBA6, XKR6, RPL7, MAGT1, BAG3, MSN, PCDH10, PCBP2, DKK1, PTK2, ASCC3, DST, LYST, MBNL1, PSMD14, ACTR2, EIF1, CLU, LRRC58, HUWE1, PDIA3, FMNL2

Decreased expression (100):
IGFBP3, PODXL, ADAMTS6, PLAT, COL5A1, HSPA5, TMSB10, VIM, AKAP12, LOX, ABI3BP, FN1, THBS2, SERPINE1, LOXL2, CAVIN1, MT2A, ZC3HAV1, SLC38A1, NAV1, PRSS23, S100A6, DCBLD2, COL3A1, HLA-B,
KLF7, CDH13, RABGEF1, SEMA5A, CACNA2D3, RRBP1, RIGI, SAMD9, MT1X, KCNQ5, COL1A2, COL8A1, GNAS, OASL, KDM3A, DLG1, P4HA2, SERPINE2, SPAG9, TM4SF1, S100A4, SERPINB6, SORBS2, TFPI, COL5A2,
CSTB, DIRAS3, SLC5A3, TPT1, FRMD4A, FLT1, RSAD2, IL7R, DHRSX, RPS6KC1, HSP90B1, MX2, MYL12A, SLC39A11, LMNA, SIPA1L3, ZNF217, RPS6KA2, RNF213, RNF168, HLA-C, IFIH1, AGPAT3, AUTS2, FBN1,
SH3KBP1, CANX, CD99, SH3BP5, MACF1, MAP4K4, RAI1, COL1A1, ATP1B1, AHNAK2, DGKG, KPNB1, ZMYND8, DKK3, MEIS2, LDLRAD4, RIPK1, IRF2BP2, SCD, MYL12B, TUBB6, ELL2, SASH1, ARF1, CD59

Gene set: Pimitespib_A-172
Pimitespib perturbation in A-172 cell line (Tahoe Therapeutics)
